Organism: Homo sapiens
Source: Enrichr library LINCS L1000 Chem Pert Consensus Sigs
Set type: genes differentially expressed after treatment with a drug or compound
Resource: https://maayanlab.cloud/sigcom-lincs/#/Download

Up-regulated or higher (246):
ADIPOQ, ADRM1, AGL, AHCY, AK4, AKR7A2, AKR7A3, AMIGO2, ANK2, ANKRD11, APEX1, ARNT2, ASPH, AURKB, AUTS2, BEX1, BID, BOP1, C1QBP, CA2, CALB2, CAMSAP2, CAP2, CASP3, CAST,
CAV1, CBX5, CCDC86, CCNF, CCT5, CD320, CD36, CD79B, CDC20, CDCA4, CDH1, CDKN2C, CENPE, CENPF, CENPU, CHAC1, CHGB, CHN1, CHP2, CIAO3, CIDEA, CIDEC, CKB, CLC, CNBP,
CNIH4, CNN3, CNPY3, COL1A2, COL6A1, COL6A2, CPE, CRKL, CRMP1, CS, CST6, CXCL10, CXCL14, CXCL9, CYTL1, DCLK1, DCT, DDX21, DEFA5, DIP2C, DNAJA3, DNMT1, DPYSL3, DUSP6, DYRK3,
EIF2S3, EIF3G, EIF5A, ENPP1, ESPL1, FABP4, FAM13A, FASN, FKBP4, FOXM1, FST, FZD5, G0S2, GAL, GINS1, GINS2, GJA1, GPC3, GPC4, GPM6B, GPRC5B, GRB7, GREM1, HACD2, HILPDA,
HMGB2, HNRNPD, HOMER2, HSD11B2, HSPA4, IARS2, IDH3B, IDO1, IFIT1, IGFBP5, INA, INHBB, INSM1, ITGB1BP1, KANK1, KCNK3, KRT8, KRT81, L1CAM, LAMP5, LAP3, LIN28A, LMNB1, LMO3, LPL,
LRRC15, LSM7, LYN, MAGEA3, MAGEA6, MARCKS, MCM4, MMD, MPHOSPH6, MRPL15, MRTO4, MSRA, MX1, MYBL1, NAV2, NEFH, NELL2, NETO2, NME1, NOP56, NPTX1, NR2F6, NREP, NSG1, NUAK1,
NUDC, NUDT15, NUP107, NVL, NXT1, PA2G4, PALB2, PAN2, PAX5, PCBP1, PCK1, PCLO, PCNA, PCSK1, PDGFC, PDZRN3, PEG10, PLA2G4A, PLAAT3, PLCB3, PLCXD1, PLEKHJ1, PLIN1, PLK1, POSTN,
PPP1R14B, PPP1R1A, PPP3CA, PRKAR2B, PTGER2, PTGER3, PTGES3, RANBP1, RBP1, RFNG, RHOBTB3, RIN2, ROBO1, RPF1, RPL10, RRS1, SCG2, SCG5, SCGB1D2, SCGB2A1, SCGB2A2, SCUBE2, SDF2L1, SERPINF1, SH3BGRL,
SLC24A3, SLC25A6, SLC26A3, SLC35F2, SMARCB1, SMYD2, SNAP25, SNRNP25, SNRPB2, SOX9, SPARCL1, SPRY4, SRM, SSBP2, STMN2, SUPV3L1, SV2B, SYNDIG1, TBL3, TDP2, TENT4A, TESK1, TFPI2, THAP11, TMEM158,
TMEM164, TMEM223, TMT1A, TNC, TOP2A, TPSAB1, TRIB2, TRMT5, TWIST1, TXNDC9, UBE2C, UGP2, VEGFA, VPREB3, WT1, YWHAQ, ZFPM2, ZNF239, ZNF395, ZNF532, ZW10

Down-regulated or lower (248):
SFXN3, PDZK1IP1, TBC1D4, ALDH8A1, NKG7, IFITM1, CLDN4, F2RL1, AGTPBP1, TRIP6, SEL1L3, SERPINB1, SECISBP2L, SNAPC1, ABCB1, TNFAIP3, KDELR3, CLCA2, SORBS2, SNX10, RIT1, MYB, S100A7, TFPI, C1R,
CD163, TXNIP, SLC12A7, ADAM28, NAMPT, ALCAM, HSPB8, COL4A3, CXCL8, TMOD3, TGM2, MBOAT7, CPT1A, TNNC1, PERP, CFB, GTPBP8, TACSTD2, IFITM2, SPATA20, LCK, GSAP, CLU, RALGDS, MYL2,
ARL8B, KDM3A, TSPAN8, SPAG1, DRC9, NQO1, CXCL6, PNKP, MMP1, MUC5B, SEMA4D, ADAMTS1, KRT6A, LY75, BAG3, FOXC1, ITK, GSTP1, CELF2, AQP3, DNAJC10, PGGHG, FUCA1, CD59, RPS4Y1,
RABAC1, GPX2, GAB2, FAXDC2, IFI27, BTG2, NKX2-1, GNPTAB, TRAT1, MB, ALDH1A1, LEPR, FKBP11, ERG, FOSB, ABCA6, ZSCAN31, DDIT4, SAT1, TMEM267, MYO6, SELL, SGK1, TNFSF10, LY6D,
KCNJ15, SLC9D1, AREG, TTN, DNAJB2, KCNJ16, IL6R, SLAMF1, SLC19A2, MMP7, TJP2, HMOX1, NMRK1, CDK19, TFEC, PROM1, EHF, LCN2, FBLN5, UGCG, GPER1, KRT14, DUSP10, ZFP36, AKAP7,
IGFBP2, SLC67A1, SLC1A1, HS3ST1, ZCCHC8, HIP1, GPR137B, SLC44A4, APOD, CAVIN2, AQP1, ACE2, CCDC28A, SYNE1, AGTR1, AHR, KLHL24, TSC22D3, MSRB2, ATP6V0E1, F2R, BCL3, SMURF2, NEK7, TARP,
GNA15, BAMBI, BMP4, LAMP3, TUFT1, PPM1D, CXCL1, ECHDC2, KRT13, GABARAPL1, MYOT, CCL20, HERC1, ABCG1, ASCL1, GRN, RAB29, BEX3, BIN1, SLAMF7, AFF1, CCL18, IL32, CDKN1A, ME1,
PRDX1, ABHD4, KLHL41, SLC15A2, CXCL2, TGFA, DHX40, TNFRSF10B, TSC22D1, NPC2, SIRT3, GLUL, TSPAN1, ENPP4, STOM, TNFAIP2, MYBPC1, CLDN10, SLC27A2, DHRS2, RHOB, PRKCQ, RETREG3, HSPA1A, FMO5,
RDH11, IGFBP4, NFIL3, NEU1, BPGM, PAK1, SLC22A5, TMEM38B, IKZF1, HIVEP2, CXCL5, ZNF274, MVP, GIMAP4, CTSH, ABCA1, AMACR, PCTP, HTATIP2, RAB11FIP1, TCIM, UPK3B, DRAM1, PRKCH, ATP8A1,
CPD, MMP12, HERPUD1, HECA, CTSD, RUNX1, MICB, CD2, FOSL2, TMEM176B, ARID4B, SELE, SQSTM1, ADGRE1, EDEM1, HSPB1, EFNA1, MKRN1, DAPK1, YPEL5, MAGED1, KLK10, SELENOW

Gene list: Valsartan
